Organism: Homo sapiens
Source: Enrichr library LINCS L1000 Chem Pert
Set type: genes differentially expressed after treatment with a drug or compound
Resource: https://clue.io/

Up-regulated or higher (26):
APOD, MT1E, AKR1C2, MT1X, CSRP2, DSP, KLHDC2, SFRP1, TLE1, CSTA, ZFP36L2, MFAP5, CP, EFEMP1, HNMT, EGR1, ENPP2, PLTP, HBP1, PDLIM5, DEPP1, BEX1, OSR2, TNFSF10, GABRP,
CHIC2

Down-regulated or lower (18):
- PDZK1IP1 (PDZK1 interacting protein 1)
- TPD52 (tumor protein D52)
- MAT2A (methionine adenosyltransferase 2A)
- LYZ (lysozyme)
- ID1 (inhibitor of DNA binding 1)
- GUSBP11 (GUSB pseudogene 11)
- IGL (immunoglobulin lambda locus)
- DNAJB1 (DnaJ heat shock protein family (Hsp40) member B1)
- FOXF1 (forkhead box F1)
- UCP2 (uncoupling protein 2)
- PLAC8 (placenta associated 8)
- SDC1 (syndecan 1)
- PDGFA (platelet derived growth factor subunit A)
- GUCY1A1 (guanylate cyclase 1 soluble subunit alpha 1)
- GATA2 (GATA binding protein 2)
- SLC39A8 (solute carrier family 39 member 8)
- CXCL8 (C-X-C motif chemokine ligand 8)
- ACP5 (acid phosphatase 5, tartrate resistant)

Gene set: LJP006 BT20 3H-MK-2206-1.11
